Set: Zscan10 Dispensable Maintenance Pluripotency GSE76143 1
Species: Mus musculus
Database: Enrichr library RNAseq Automatic GEO Signatures Mouse
Study: GSE76143
Set type: genes differentially expressed between conditions of a GEO RNA-seq study

Up-regulated or higher (250):
Abcb1a, AC140365.1, Acad11, Acp6, Adgre5, Aebp2, Ak4, Alox5ap, Alpl, Alyreffm15, Alyreffm16, Alyreffm17, Amd1, Anapc10, Aox3, Ap1s3, Aqp3, Arhgef15, Arhgef38, Arih2, Arvcf, Atg13, Atrx, Bckdha, Bmi1,
Cacnb3, Cacybp, Calcoco2, Cbx4, Ccdc194, Ccnf, Cgnl1, Chek2, Churc1, Ckb, Crip1, Ctnnal1, Ctr9, Dennd2b, Dnm2, Dnmt3a, Dnmt3b, Dnmt3l, Dok2, Dpp4, Dusp9, Dyrk3, Eed, Ei24, Eif1ad3,
Eif1ad7, Eif1ad8, Eif2d, Eif2s2, Eomes, Epb41l1, Epha4, Erbb3, Esco2, Etf1, Fabp3, Fam111a, Fanci, Fbxo15, Fbxo5, Focad, Folr1, Fscn1, Fsd1l, Gabarapl2, Gdi2, Gja1, Glod5, Glud1, GM10718,
GM10719, GM10800, Gm13230, Gm17131, Gm17132, Gm42669, Gm42857, Gm42927, Gm45038, Gm7957, Gm8935, Gm9742, Gpat3, Gsta3, Gtf2h1, Hdac6, Hecw2, Hells, Hip1, Hmga2, Hmgxb4, Ift80, Igfbp2, Ipo7, Irag2,
Itga1, Itga5, Jmjd1c, Kcmf1, Kctd15, Kdm2b, Khdc3, Kifc3, Klhl13, Ldah, Ldha, Liph, Lmo7, Lrp2, Lrpap1, Mcm10, Mcm3, Mcm4, Meis2, Mllt10, Mllt6, Mme, Mreg, Mroh6, Msh2,
Msh6, Myh13, Mylpf, Nabp1, Naprt, Ncoa3, Ncoa6, Nlrp9b, Nudt4, Obox4-ps28, Orc1, Pa2g4, Paip2b, Pbk, Pdgfa, Phaf1, Phf3, Pign, Plcd1, Plekhb2, Plekhg3, Plekhg5, Plin3, Podxl, Polr2e,
Pramel12, Pramel31, Prex2, Prkci, Prkn, Pspc1, Ptpn13, Ptpn14, Tns1, Qki, Rarg, Rasgrp2, Rbbp7, Rbms2, Reg2, Resf1, Rex2, Rnf17, RP24-351P7.8, Rpl10l, Rpl39l, Rragd, Rrm1, Rrm2, Ryr2,
Ryr3, Scaf11, Sdc4, Setdb1, Sfmbt2, Sgpl1, Sirt1, Slc25a20, Slc25a4, Slc30a2, Slfn9, Smg1, Sms-ps, Smyd1, Spry2, Sptan1, Stag2, Steap3, Suclg2, Sycp1, Syne3, Tbrg1, Tbx3, Tcstv2b, Tfrc,
Thbs2, Ticrr, Timm23, Tle6, Tmeff1, Tmem231, Tmem64, Tmem72, Tnfrsf22, Tpk1, Trim43a, Trip12, Tspan9, Ttn, Tut4, Txn1, Ube2s, Uhrf1, Ulk1, Unc5b, Upp1, Urgcp, Usp1, Usp17la, Usp17lb,
Usp17lc, Uty, Vamp3, Wdr76, Wdtc1, Wnk3, Wwc2, Zbtb10, Zbtb7b, Zfp268, Zfp488, Zfp518b, Zfp568, Zfp600, Zfp607b, Zfp951, Zfp978, Zfp980, Zfp981, Zfp982, Zmym3, Znrf2, Zscan4c, Zscan4d, Zscan4f

Down-regulated or lower (250):
Abca1, Acaca, Acap3, Acsl1, Actg1, Actn1, Actn3, Adam23, Adgrv1, Afdn, Aff3, AI314180, Aldh18a1, Amfr, Ank2, Ano9, Apbb2, Hap1, Aplp2, Arid1b, Ark2c, Armcx2, B3gnt5, B4galnt4, Bag3,
Bahcc1, Baz2b, Bex1, Bex4, Bmpr2, Canx, Ccdc88a, Ccnd2, Cd276, Cdc42se1, Cdh3, Cdk6, Cdkn1b, Cds1, Ceacam1, Cep41, Cers4, Chd3, Chd7, Ckap4, Clstn1, Cltc, Col1a2, Col4a1, Col4a2,
Cpne3, Ctsl, Cyfip2, Dact1, Dclk2, Dgkh, Dmd, Dnajc3, Dnajc6, Dpysl3, Dpysl5, Dstn, Dtx1, Dusp16, Elavl2, Eml5, Enah, Erbin, Ergic1, Esr1, Exoc6b, Eya1, F2r, Fam135a, Fasn,
Fblim1, Fgf17, Flna, Foxk2, Foxp1, Frem2, Fut9, Fxyd6, Gaa, Gfpt2, Git1, Gli1, Gls, Glul, Gm15459, Gpa33, Gpc3, Gprasp1, Gpt2, Grb10, Gsto1, H1f0, H2-K1, H3f3b, Hhip,
Hipk2, Hook1, Hsp90b1, Hspa5, Hsph1, Igf2bp2, Igf2bp3, Il17rd, Irf2bp2, Itga9, Jdp2, Kank2, Kbtbd11, Kif5c, Kit, Krt42, Lama1, Lamb1, Lamc1, Ldlr, Lef1, Lefty1, Lefty2, Lima1, Lipa,
Lpgat1, Lrig3, Lrp6, Lrrc8d, Ly75, Map1b, Mapk6, Marcks, Mboat2, Mga, Mia2, Mras, Mt2, Mtus1, Mycn, Myo5a, Myo6, N4bp2, Ncam1, Nectin3, Nedd4, Nefh, Nefl, Niban1, Nipsnap2,
Notum, Nr0b1, Nrp2, Nsmaf, Ntn1, P4hb, Pabir2, Pclaf, Pdia4, Pgrmc1, Phc1, Phf6, Pak1, Pkp2, Plod1, Pnma5, Ppib, Prdm1, Prdm14, Pros1, Prrc2b, Psat1, Ptch1, Lars1, Pycr1,
Rab8b, Rap1gds1, Rnf187, Robo1, Rps6ka2, Rragb, S100a6, Sall1, Sec24d, Serpinf1, Sfrp1, Spp1, Sh3d19, Sh3pxd2b, Shisa2, Shroom2, Six1, Ski, Slain1, Slc12a2, Slc1a5, Slc25a30, Slc27a2, Slc38a1, Slc66a2,
Slc7a6, Smo, Soat1, Sorl1, Sox11, Specc1, Spint2, Stat3, Stc2, Stk10, Stx3, Sulf2, Syne2, Tars1, Tcf12, Tcl1, Tek, Tenm3, Tex14, Tex19.1, Thbs1, Tiam1, Tmem63a, Tnpo1, Tns3,
Tpm4, Trim2, Tro, Trps1, Ube2e1, Uchl1, Uck2, Ugcg, Ulk2, Usp22, Usp36, Usp44, Vcan, Wasf3, Xbp1, Xlr3a, Ywhae, Zbtb38, Zcchc2, Zfp266, Zfp652, Zmat4, Zmiz2, Znrf3, Zscan10
